# LJP006 SKBR3 24H-AZD-8055-3.33

Organism: Homo sapiens
Source: Enrichr library LINCS L1000 Chem Pert
Set type: genes differentially expressed after treatment with a drug or compound
Resource: https://clue.io/

Up-regulated or higher (111):
ACTA2, TFPI2, CYTH1, BTG2, N4BP2L2, PGLS, ATF3, SNHG32, EIF4B, KRT18, GULP1, VPS51, EIF2S3, VCAN, FXR1, CCNG1, SYF2, ELF3, SAT1, BTG1, TBL1X, RPL36, RBPMS, SLC38A2, KRT19,
KLHL24, MAN2A1, NAP1L1, MGLL, LRRFIP1, AMIGO2, ATP5MC2, LXN, RIPOR2, CDKN1B, TIPARP, CD55, CD99, CEACAM6, DDB2, MYO10, DLK1, IGBP1, IRS1, PRKCH, TUBA1A, RGS10, DSG2, TGIF1, ZNF185,
LBH, CST1, NR4A2, AKAP9, NPIPB3, ZNF277, MARCKS, DNAJC12, H2AC25, RAB9A, PLEKHA5, TIMP2, GLUL, GDF15, SPDEF, MAFF, LGALS8, RND3, ANKRA2, DEPTOR, EEF1A2, MUC5B, PEG3, GALNT7, HBP1,
CST4, FOXO4, CDK7, CITED2, ITPR3, POLR1D, EIF3D, TOB2, S100P, IGF1R, MVP, AGR2, FOXO3, LCN2, CDKN1C, DRAM1, DUSP14, MTUS1, LOC100272216, PTPN12, RIOK3, CLDN4, ANXA4, RPS4Y1, MLPH,
PLAAT3, GNAI1, MYRF, SECISBP2L, IER5, PRSS8, IRS2, CTSL, ABCG1, TOMM20, EIF3L

Down-regulated or lower (99):
EIF4E, ICMT, PHGDH, KRT15, PTGDS, MYBL2, S100A2, MALT1, PBK, NDUFB6, LRRC59, FABP5, PCCB, PLAAT1, SRM, EBP, C1QBP, ELOVL6, GGH, HNRNPAB, ADH1B, SORBS1, MAGEH1, RRM2, BBOX1,
SDF2L1, PCOLCE2, DHCR24, POP5, HSPA1A, AQP1, KPNA2, PNP, VTCN1, ALDOC, DTL, LBR, GABBR2, CDK1, MYCBP, RFC4, H4C3, STRA13, AKR1B10, PSMB3, CDC42, KRT5, MCM10, RFC3, RCAN2,
TMX2, AURKA, TUBG1, HIGD1A, CTPS1, ABAT, HACD3, PPIC, AMD1, CKS1B, TSPAN13, SUB1, SCRG1, PGAM1, CDKN3, HMGCS1, FABP1, CDC25A, CENPU, SLC35B1, SCD, SNRPA1, SKIC8, ATP6V0E2, MELK,
ENO1, EFEMP1, TRIP13, IFRD2, BIRC5, HLA-B, CHEK2, LTF, UCHL1, CKLF, CCNA2, GNAS, TNS1, DCXR, ZWINT, FRZB, FABP7, UBE2S, RTN1, HSPA14, NME1, NAT1, CYCS, DCK
